Organism: Homo sapiens
Source: Enrichr library LINCS L1000 Chem Pert
Set type: genes differentially expressed after treatment with a drug or compound
Resource: https://clue.io/

Up-regulated or higher (53):
TLE6, LDAH, PIP, ALG12, NOTCH1, P2RY2, AP1M2, PRKCI, PPP2R5D, DSG2, COPS7B, COPZ1, ABCA5, AASS, FRMPD1, IPO9, PPP1R14B, ARPC2, MAGOHB, PPIL2, DYNLT3, TCP10L3, PGGT1B, ITCH, RELB,
GOLGA2, RBCK1, REEP5, AP1S1, ATP2B1, PIGH, FAM149B1, ADRB2, LHCGR, ATP6V0E1, PHKA1, ARHGAP22, ACTG1, RAI14, IDH3A, KCNMA1, LEPR, COPS8, PIP4K2A, ZNF329, CCHCR1, CCR9, ASIC2, P2RY14, OCEL1,
H2BC8, LDB3, OPLAH

Down-regulated or lower (31):
ACO2 ALMS1 ASPH ATP6V0C ATP6V1E1 BRCA2 BRD7 CALCRL CASKIN2 CASP10 CDK16 CEP104 CRB1 DNAH9 DR1 DSN1 ERLIN1 G6PC2 GINS1 HHLA1 HNF4A HRH3 KIF15 NR3C1 NR3C2
OXCT1 PCLAF PTPN13 RETREG2 TAF4B TOX4

Set: CPC006 SW620 6H-BRD-K60219430-10.0
